Dimethyl fumarate_SW 1088
Homo sapiens, Harmonizome dataset Tahoe Therapeutics Tahoe 100M Perturbation Atlas

Dimethyl fumarate perturbation in SW 1088 cell line (Tahoe Therapeutics)

Set type: drug perturbation
Association: gene-drug perturbation associations by differential expression of gene following drug perturbation
Measurement: gene expression by RNA-seq

Increased expression (100):
- COL6A3 (collagen type VI alpha 3 chain)
- COL1A1 (collagen type I alpha 1 chain)
- FN1 (fibronectin 1)
- IGFBP3 (insulin like growth factor binding protein 3)
- GAPDH (glyceraldehyde-3-phosphate dehydrogenase)
- CXCL8 (C-X-C motif chemokine ligand 8)
- RABGEF1 (RAB guanine nucleotide exchange factor 1)
- TRIO (trio Rho guanine nucleotide exchange factor)
- TGFBI (transforming growth factor beta induced)
- SPARC (secreted protein acidic and cysteine rich)
- DLG1 (discs large MAGUK scaffold protein 1)
- CDH13 (cadherin 13)
- SLC6A6 (solute carrier family 6 member 6)
- ARRDC3 (arrestin domain containing 3)
- ITGA5 (integrin subunit alpha 5)
- SERPINE1 (serpin family E member 1)
- EGFR (epidermal growth factor receptor)
- LOXL2 (lysyl oxidase like 2)
- HYCC1 (hyccin PI4KA lipid kinase complex subunit 1)
- KCNMA1 (potassium calcium-activated channel subfamily M alpha 1)
- PTPN12 (protein tyrosine phosphatase non-receptor type 12)
- FNDC3B (fibronectin type III domain containing 3B)
- COL6A2 (collagen type VI alpha 2 chain)
- POLR2A (RNA polymerase II subunit A)
- TRA2A (transformer 2 alpha homolog)
- HSPA5 (heat shock protein family A (Hsp70) member 5)
- MAP1B (microtubule associated protein 1B)
- CALR (calreticulin)
- GSE1 (Gse1 coiled-coil protein)
- ANXA2 (annexin A2)
- NDRG1 (N-myc downstream regulated 1)
- MYH9 (myosin heavy chain 9)
- SETD5 (SET domain containing 5)
- MSN (moesin)
- UBR4 (ubiquitin protein ligase E3 component n-recognin 4)
- PTGS2 (prostaglandin-endoperoxide synthase 2)
- RAB1A (RAB1A, member RAS oncogene family)
- TNKS (tankyrase)
- FER (FER tyrosine kinase)
- FAM13A (family with sequence similarity 13 member A)
- CD59 (CD59 molecule (CD59 blood group))
- TFPI (tissue factor pathway inhibitor)
- KMT2E (lysine methyltransferase 2E (inactive))
- FLNA (filamin A)
- SMYD3 (SET and MYND domain containing 3)
- VEGFC (vascular endothelial growth factor C)
- DPYD (dihydropyrimidine dehydrogenase)
- RLF (RLF zinc finger)
- CD44 (CD44 molecule (IN blood group))
- CAVIN1 (caveolae associated protein 1)
- SPRED2 (sprouty related EVH1 domain containing 2)
- TXNIP (thioredoxin interacting protein)
- RNF216 (ring finger protein 216)
- DDX1 (DEAD-box helicase 1)
- EXT1 (exostosin glycosyltransferase 1)
- SLC4A7 (solute carrier family 4 member 7)
- FRMD4A (FERM domain containing 4A)
- HIVEP3 (HIVEP zinc finger 3)
- ST3GAL1 (ST3 beta-galactoside alpha-2,3-sialyltransferase 1)
- ZBTB20 (zinc finger and BTB domain containing 20)
- TBC1D8 (TBC1 domain family member 8)
- SCARB2 (scavenger receptor class B member 2)
- TPM3 (tropomyosin 3)
- COL11A1 (collagen type XI alpha 1 chain)
- NUFIP2 (nuclear FMR1 interacting protein 2)
- ABL2 (ABL proto-oncogene 2, non-receptor tyrosine kinase)
- CADM1 (cell adhesion molecule 1)
- OGA (O-GlcNAcase)
- RTN4 (reticulon 4)
- COPB1 (coat protein complex I subunit beta 1)
- KDM5B (lysine demethylase 5B)
- SEMA5A (semaphorin 5A)
- HSP90B1 (heat shock protein 90 beta family member 1)
- LOC112694756 (uncharaterized LOC112694756)
- ANKRD17 (ankyrin repeat domain 17)
- DPYSL2 (dihydropyrimidinase like 2)
- MYOF (myoferlin)
- CSNK1A1 (casein kinase 1 alpha 1)
- SEC31A (SEC31 homolog A, COPII component)
- ANO6 (anoctamin 6)
- SAMD4A (sterile alpha motif domain containing 4A)
- THBS1 (thrombospondin 1)
- ANXA5 (annexin A5)
- RBM25 (RNA binding motif protein 25)
- COL4A1 (collagen type IV alpha 1 chain)
- LDHA (lactate dehydrogenase A)
- DDR2 (discoidin domain receptor tyrosine kinase 2)
- MYADM (myeloid associated differentiation marker)
- GOLGA4 (golgin A4)
- MEF2A (myocyte enhancer factor 2A)
- RBFOX2 (RNA binding fox-1 homolog 2)
- PHC3 (polyhomeotic homolog 3)
- PTPN14 (protein tyrosine phosphatase non-receptor type 14)
- UAP1 (UDP-N-acetylglucosamine pyrophosphorylase 1)
- RNF24 (ring finger protein 24)
- TMBIM6 (transmembrane BAX inhibitor motif containing 6)
- RAB22A (RAB22A, member RAS oncogene family)
- AUTS2 (activator of transcription and developmental regulator AUTS2)
- TPM2 (tropomyosin 2)
- CTSB (cathepsin B)

Decreased expression (100):
ZC3HAV1, TMEM158, HNRNPA2B1, TMSB10, AHNAK, TIMP3, RAI14, ZMYND8, LIMS1, ITGA2, LRRFIP1, SERPINE2, LOX, ZNF395, QKI, RAB5A, AKAP9, MT2A, TTC3, ELL2, INHBA, CHD9, INSIG2, ZSWIM6, COG6,
FNDC3A, FUS, PID1, LGALS1, FAM3C, PDE4D, RPL36, CBX3, CD55, INTS6, FTL, COLEC11, PTP4A2, CRIM1, UBXN4, RNF11, G3BP1, IGF1R, LRIF1, YWHAB, VEGFA, TMSB4X, EIF2AK2, PARP14, JAK1,
GBE1, NALF1, RPL31, PI3, ETFA, RPS4Y1, TGFB1, DPY19L1, RIC1, RIGI, EIF1, BACE2, RPL34, CALM2, ZNF800, PNRC1, XBP1, DMXL1, RYBP, HPCAL1, GOLGA3, PCED1B, RAB3GAP1, VOPP1, CALM1,
TLE4, TBCA, GRB10, BMPR2, ASPH, TOP2A, RTN3, PPIP5K2, BIRC2, TPM1, UHMK1, ARL4C, RPS11, STC2, ZBTB38, PAIP2, SRP54, RORA, PAPSS2, BET1, TCF12, SENP6, SLC25A51, IRF2BP2, SMIM14
